Organism: Homo sapiens
Source: Harmonizome dataset LINCS L1000 CMAP CRISPR Knockout Consensus Signatures
Set type: gene perturbation
Association: gene-gene associations by differential expression of gene A following perturbation of gene B
Measurement: gene expression by L1000 assay

Increased expression (250):
HS2ST1, ARID4A, PEG3, PLAT, DLK1, TMEM158, GREB1, PODXL, EIF1AY, RPS4Y1, ESR1, NUDT21, ASRGL1, COL1A2, COL3A1, WT1, CA2, SLC16A1, SPARC, BEX1, BCL2, PDIA3, LMO2, AK4, ACSL5,
SLC39A8, LGALS13, PRKD3, MARCKSL1, IFI6, SATB2, CD83, CCKBR, APOA2, KLHL23, FCGBP, CRABP1, LCP1, MARCKS, CNR1, LYN, PTCH1, ATP1A1, ZBTB10, SERPINA1, CPVL, EDEM3, RUBCNL, APOA1, CLIC1,
DDX3Y, F3, DNAJA3, SCGB2A1, KARS1, HSD17B6, EXOC5, TFDP1, MSX1, TOMM20, PTPRD, KDM5D, SLC2A3, PITX3, LMNB1, AFP, SERPINE2, SLC35A5, TFF3, SPARCL1, HEY1, EPCAM, ASCL1, RCAN1, CXADR,
SCAMP1, LAMP5, PTPRN2, GBP1, THBS1, U2AF1, HNMT, FJX1, METRN, GPM6A, TREM1, AGT, KHDRBS3, CD200, SERPIND1, ZDHHC6, CXCL14, MMP11, BCHE, CDH3, FABP7, TFPI, SAT1, DIRAS3, AGPAT5,
GPC3, FZD1, ACOX2, ZBED8, POSTN, ALDH1A2, SPIN1, VCAN, FAIM, PTDSS1, PKP2, SYK, HNRNPK, FBXO11, CCNB1IP1, SET, MFHAS1, WWTR1, SCGB1D2, MTARC1, DNAJC7, PRR7, GNA13, TGIF2, RBBP8,
PECR, ELOVL2, FOS, TMX1, IL1RAP, PCYOX1, ADORA2B, SELENOF, CYP39A1, SFRP1, DAXX, TCF21, CDHR1, CSPG5, COL10A1, AHSG, ST3GAL6, RNPS1, KANK1, DDX60, RASSF2, CDH1, SERPINF1, SLC4A4, ZG16,
CHN2, PPP1CC, COL15A1, GASK1B, NES, B3GALNT1, PGAP1, TSPYL5, NETO2, NLGN4X, NUP160, TMEM38B, UGT2A3, MAPK14, ITGA2, ARMC8, GTPBP8, POLE2, TERT, AOC1, KLHDC8A, PIPOX, CEP70, SNX10, IFRD2,
LEFTY1, TOX3, CRABP2, HMGB2, PRR5L, PLEKHF2, FMO5, RGCC, GJA1, NPY1R, SCG5, DMD, SLC25A24, ABCG2, PLPP3, PCLAF, EML4, CELSR2, GANAB, MEN1, PLOD2, ACTG2, MYB, ZBTB38, FZD5,
ANXA6, DEK, SLC39A14, RAD23B, HSD11B2, TLK2, IFIT1, SERBP1, ENC1, NOLC1, CST1, PNO1, SALL1, CCNA2, TMED7, RAB23, SLC47A1, SELENOP, GATC, TSPAN12, RWDD3, PLEKHJ1, FOXL2, SLC5A6, HERC5,
RMND1, FZD6, EDN3, DBR1, COTL1, ISG15, CCL14, TBX3, EIF5, SLCO1B3, CDC42EP4, UBR7, HIPK3, MRPL36, SSX2IP, NHS, MX2, EIF4B, AFG2B, CYP27A1, PPT1, GUCY2C, TAF9B, MS4A12, GABRP

Decreased expression (249):
FIS1, AKR1C3, XIC, AKR1C2, HSPB1, AKR1C1, WDR7, AKR1B10, CYP1B1, SSBP2, BLNK, SLPI, ALDH2, ASNS, JCHAIN, ALDH1A1, CLU, CHAC1, S100P, CXCL13, S100A11, AKAP9, GSTP1, IL32, DEPP1,
BMP2, HMGCS1, KRT17, PERP, FKBP11, CFH, MT1X, GALNT14, ACSL1, ENPP2, CYB5A, HSPA1A, APOD, MZB1, RABAC1, NNMT, GULP1, CFD, UGCG, VPS4B, TAX1BP3, POU2AF1, COPS7A, CD9, CRYAB,
ATP5MF, NXN, VSIG4, ASS1, TGM2, CASP10, KRT14, MMP2, INA, C1QB, KRT7, POLDIP2, TUBA4A, VAMP1, TWIST1, MET, UCHL1, MAGED1, GPX3, SLC38A1, OPN3, MGLL, MLF2, WDTC1, ADSL,
TPM2, COX7A1, CPT1A, SLC2A6, TRIM29, NFATC3, SPINK1, SC5D, GPRC5A, PPP1R3C, POP7, COQ8A, DSTN, ADH1B, PON2, MINK1, C1QA, STAB1, SNX7, TNFRSF1A, GPNMB, ALOX5, GAREM1, ZNHIT1, POLR2J,
DAPK1, UBA1, MAGEA3, EPHA2, SMCO4, PRSS3, CYFIP2, MAGEA12, DSE, CLCA2, SIRT3, PLXNB2, EXOSC4, SMAD7, NDUFS8, SECISBP2L, G0S2, TM4SF4, TSPAN13, ITGBL1, TRRAP, FAM50A, MAP1A, SRPK2, NAGK,
PSCA, PIM2, PPL, ZBED2, ULK1, CUX1, TCF4, BICC1, ALOX15B, ACTN4, DGKA, AK1, ALDH3A1, PSMC2, TSC22D4, HMGCS2, NDUFV1, ZSWIM8, SERTAD2, NEAT1, RHOD, STK39, PLA2G2A, PPDPF, UTP3,
BUD23, UCP2, TCAF1, IRF4, PLAAT3, ABHD4, G6PD, GPX2, POLR2J2, EHD3, PALLD, GRB14, TDO2, TRIB3, BCL3, RUFY2, NBEA, SULT1C2, WNT5B, CLEC3B, ADAMTS1, RBM47, ZKSCAN1, FHL1, CYP4B1,
SEMA3C, ID1, KLHL41, NDUFS2, FAM110B, TPSAB1, NAPA, PGD, FOXD1, ORMDL2, BIRC3, ACACA, RGS3, PKD2, CCS, MICU2, SEM1, GPX4, FCER1A, PLTP, MELK, GNB2, IGLL1, GATAD1, F5,
ID2, INPP4B, MN1, TACC2, RAB9A, HIP1R, DAAM2, REG1A, COMT, DMTF1, MAGEA4, NCDN, EHHADH, SEMA4D, NMT2, AGR2, NDRG1, TSKU, CALCOCO1, TMEM243, TGFBI, ELN, PEG10, FCGR2B, ELF3,
GADD45A, RPP38, MNT, WDR45, SH3TC1, STC2, BCL7B, YTHDF1, DNAJC2, CAV2, PPP1R1A, GRINA, SMC1A, GEM, PFKM, CD79A, ZMYM2, ABHD11, GSTA1, PLEKHF1, MCOLN1, NDUFV2, ME1, EXT1

Gene list: HAPLN3
hyaluronan and proteoglycan link protein 3 (NCBI Entrez Gene Database, 145864)
Link: https://ncbi.nlm.nih.gov/gene/145864
